Organism: Homo sapiens
Source: Harmonizome dataset DeepCoverMOA Drug Mechanisms of Action
Set type: drug perturbation
Association: gene-small molecule associations by differential expression of gene following small molecule perturbation
Measurement: protein expression by mass spectrometry

High expression (100):
- UNC80 (unc-80 subunit of NALCN channel complex)
- SPATA20 (spermatogenesis associated 20)
- CCDC82 (coiled-coil domain containing 82)
- SSH2 (slingshot protein phosphatase 2)
- CCDC127 (coiled-coil domain containing 127)
- BOLA1 (bolA family member 1)
- CIRSR (corepressor of RBPJ and splicing regulator)
- CEP112 (centrosomal protein 112)
- GNB5 (G protein subunit beta 5)
- SYDE1 (synapse defective Rho GTPase activating protein 1)
- SAXO6 (stabilizer of axonemal microtubules 6)
- SNTA1 (syntrophin alpha 1)
- PACS2 (phosphofurin acidic cluster sorting protein 2)
- EEF1A1 (eukaryotic translation elongation factor 1 alpha 1)
- ZNF48 (zinc finger protein 48)
- RHOB (ras homolog family member B)
- KIAA0753 (KIAA0753)
- MTUS2 (microtubule associated scaffold protein 2)
- NPM3 (nucleophosmin/nucleoplasmin 3)
- TLE1 (TLE family member 1, transcriptional corepressor)
- KHNYN (KH and NYN domain containing)
- DIPK1A (divergent protein kinase domain 1A)
- MOB3A (MOB kinase activator 3A)
- FIG4 (FIG4 phosphoinositide 5-phosphatase)
- VWA3B (von Willebrand factor A domain containing 3B)
- LRP11 (LDL receptor related protein 11)
- OSTM1 (osteoclastogenesis associated transmembrane protein 1)
- ZNF777 (zinc finger protein 777)
- RAD9A (RAD9 checkpoint clamp component A)
- POLR1D (RNA polymerase I and III subunit D)
- SLC38A12 (solute carrier family 38 member 12)
- SASH1 (SAM and SH3 domain containing 1)
- EME1 (essential meiotic structure-specific endonuclease 1)
- UBTD2 (ubiquitin domain containing 2)
- PKD2 (polycystin 2, transient receptor potential cation channel)
- FBXL20 (F-box and leucine rich repeat protein 20)
- SELENOW (selenoprotein W)
- SOCS2 (suppressor of cytokine signaling 2)
- RUNX2 (RUNX family transcription factor 2)
- RPS27A (ribosomal protein S27a)
- IFT38 (intraflagellar transport 38)
- FBXL17 (F-box and leucine rich repeat protein 17)
- SIVA1 (SIVA1 apoptosis inducing factor)
- GET1 (guided entry of tail-anchored proteins factor 1)
- CBY1 (chibby 1, beta catenin antagonist)
- NLGN2 (neuroligin 2)
- KLK6 (kallikrein related peptidase 6)
- SNX10 (sorting nexin 10)
- CDC42SE2 (CDC42 small effector 2)
- POLR3K (RNA polymerase III subunit K)
- TIMM23 (translocase of inner mitochondrial membrane 23)
- CPEB4 (cytoplasmic polyadenylation element binding protein 4)
- ZNF428 (zinc finger protein 428)
- PDE7A (phosphodiesterase 7A)
- MCM8 (minichromosome maintenance 8 homologous recombination repair factor)
- ABCB1 (ATP binding cassette subfamily B member 1)
- PRKCH (protein kinase C eta)
- PYGO2 (pygopus family PHD finger 2)
- EWSR1 (EWS RNA binding protein 1)
- SERF2 (small EDRK-rich factor 2)
- RELCH (RAB11 binding and LisH domain, coiled-coil and HEAT repeat containing)
- SPC24 (SPC24 component of NDC80 kinetochore complex)
- MCOLN1 (mucolipin TRP cation channel 1)
- LYSMD2 (LysM domain containing 2)
- GTSF1 (gametocyte specific factor 1)
- TTC39A (tetratricopeptide repeat domain 39A)
- DIP2C (DIP2 acetate--CoA ligase C (putative))
- CLNS1A (chloride nucleotide-sensitive channel 1A)
- BHLHA15 (basic helix-loop-helix family member a15)
- CUL9 (cullin 9)
- CKS1B (CDC28 protein kinase regulatory subunit 1B)
- DOLPP1 (dolichyldiphosphatase 1)
- HBA1 (hemoglobin subunit alpha 1)
- DGKD (diacylglycerol kinase delta)
- MIER2 (MIER family member 2)
- KBTBD6 (kelch repeat and BTB domain containing 6)
- WDR19 (WD repeat domain 19)
- XYLB (xylulokinase)
- CLIC6 (CLIC family member 6)
- ARMCX5 (armadillo repeat containing X-linked 5)
- CHCHD2P9 (coiled-coil-helix-coiled-coil-helix domain containing 2 pseudogene 9)
- MAN2C1 (mannosidase alpha class 2C member 1)
- COL6A3 (collagen type VI alpha 3 chain)
- RADX (RPA1 related single stranded DNA binding protein, X-linked)
- MAGEA6 (MAGE family member A6)
- SUPT4H1 (SPT4 homolog, DSIF elongation factor subunit)
- COL6A6 (collagen type VI alpha 6 chain)
- KLF13 (KLF transcription factor 13)
- NR4A1 (nuclear receptor subfamily 4 group A member 1)
- DNAJC30 (DnaJ heat shock protein family (Hsp40) member C30)
- MARCHF7 (membrane associated ring-CH-type finger 7)
- MAP4K4 (mitogen-activated protein kinase kinase kinase kinase 4)
- GCSH (glycine cleavage system protein H)
- GEMIN6 (gem nuclear organelle associated protein 6)
- DUOX1 (dual oxidase 1)
- MSRB2 (methionine sulfoxide reductase B2)
- MB21D2 (Mab-21 domain containing 2)
- CYP4F22 (cytochrome P450 family 4 subfamily F member 22)
- PEX7 (peroxisomal biogenesis factor 7)
- OTUB2 (OTU deubiquitinase, ubiquitin aldehyde binding 2)

Low expression (100):
- PIP5K1A (phosphatidylinositol-4-phosphate 5-kinase type 1 alpha)
- PPP1R13B (protein phosphatase 1 regulatory subunit 13B)
- TM7SF2 (transmembrane 7 superfamily member 2)
- PLA2G6 (phospholipase A2 group VI)
- TCP11L1 (t-complex 11 like 1)
- PIGH (phosphatidylinositol glycan anchor biosynthesis class H)
- FBXL8 (F-box and leucine rich repeat protein 8)
- GRTP1 (growth hormone regulated TBC protein 1)
- NDFIP1 (Nedd4 family interacting protein 1)
- NTSR1 (neurotensin receptor 1)
- ITFG2 (integrin alpha FG-GAP repeat containing 2)
- KLHL18 (kelch like family member 18)
- PTPRJ (protein tyrosine phosphatase receptor type J)
- UBE2G2 (ubiquitin conjugating enzyme E2 G2)
- BRMS1L (BRMS1 like transcriptional repressor)
- UBN1 (ubinuclein 1)
- VPS37C (VPS37C subunit of ESCRT-I)
- SELENBP1 (selenium binding protein 1)
- TRPM7 (transient receptor potential cation channel subfamily M member 7)
- DMWD (DM1 locus, WD repeat containing)
- ABHD3 (abhydrolase domain containing 3, phospholipase)
- FSIP2 (fibrous sheath interacting protein 2)
- ZNF76 (zinc finger protein 76)
- PLA2G15 (phospholipase A2 group XV)
- JOSD1 (Josephin domain containing 1)
- SETD5 (SET domain containing 5)
- TMEM59 (transmembrane protein 59)
- BLOC1S1 (biogenesis of lysosomal organelles complex 1 subunit 1)
- PTPRD (protein tyrosine phosphatase receptor type D)
- HERPUD1 (homocysteine inducible ER protein with ubiquitin like domain 1)
- VEZT (vezatin, adherens junctions transmembrane protein)
- ABHD17A (abhydrolase domain containing 17A, depalmitoylase)
- CACNA2D2 (calcium voltage-gated channel auxiliary subunit alpha2delta 2)
- CHSY3 (chondroitin sulfate synthase 3)
- APOBEC3F (apolipoprotein B mRNA editing enzyme catalytic subunit 3F)
- USP46 (ubiquitin specific peptidase 46)
- TMEM175 (transmembrane protein 175)
- TYSND1 (trypsin like peroxisomal matrix peptidase 1)
- DGAT1 (diacylglycerol O-acyltransferase 1)
- ZNF823 (zinc finger protein 823)
- SLC12A4 (solute carrier family 12 member 4)
- ZNF286B (zinc finger protein 286B (pseudogene))
- NDUFAB1 (NADH:ubiquinone oxidoreductase subunit AB1)
- MINDY2 (MINDY lysine 48 deubiquitinase 2)
- C6orf62 (chromosome 6 open reading frame 62)
- ABCD4 (ATP binding cassette subfamily D member 4)
- HOMEZ (homeobox and leucine zipper encoding)
- ANKRD12 (ankyrin repeat domain 12)
- FABP6 (fatty acid binding protein 6)
- GALNS (galactosamine (N-acetyl)-6-sulfatase)
- JADE1 (jade family PHD finger 1)
- CAPRIN2 (caprin family member 2)
- CASP10 (caspase 10)
- RTN4R (reticulon 4 receptor)
- SVBP (small vasohibin binding protein)
- PHF1 (PHD finger protein 1)
- RAB27B (RAB27B, member RAS oncogene family)
- MLXIPL (MLX interacting protein like)
- CNTLN (centlein)
- ENTPD5 (ectonucleoside triphosphate diphosphohydrolase 5)
- SBF2 (SET binding factor 2)
- TMEM51 (transmembrane protein 51)
- HEMK2 (HemK methyltransferase 2, ETF1 glutamine and histone H4 lysine)
- NRBP2 (nuclear receptor binding protein 2)
- TEN1 (TEN1 subunit of CST complex)
- PLXNA3 (plexin A3)
- SREBF1 (sterol regulatory element binding transcription factor 1)
- MAN2B2 (mannosidase alpha class 2B member 2)
- SETD6 (SET domain containing 6, protein lysine methyltransferase)
- ENO1 (enolase 1)
- TMEM184B (transmembrane protein 184B)
- CLN8 (CLN8 transmembrane ER and ERGIC protein)
- USF1 (upstream transcription factor 1)
- MAPK8IP3 (mitogen-activated protein kinase 8 interacting protein 3)
- TAFAZZIN (tafazzin, phospholipid-lysophospholipid transacylase)
- ADCK1 (aarF domain containing kinase 1)
- ADIRF (adipogenesis regulatory factor)
- PRKCE (protein kinase C epsilon)
- LRP10 (LDL receptor related protein 10)
- CD320 (CD320 molecule)
- HSD17B7 (hydroxysteroid 17-beta dehydrogenase 7)
- TMEM179B (transmembrane protein 179B)
- GAS6 (growth arrest specific 6)
- TNNC2 (troponin C2, fast skeletal type)
- GUCD1 (guanylyl cyclase domain containing 1)
- SP100 (SP100 nuclear body protein)
- RPE (ribulose-5-phosphate-3-epimerase)
- RGP1 (RGP1 partner of RAB6A GEF complex)
- MID1IP1 (MID1 interacting protein 1)
- FAM13A (family with sequence similarity 13 member A)
- BLOC1S2 (biogenesis of lysosomal organelles complex 1 subunit 2)
- BRK1 (BRICK1 subunit of SCAR/WAVE actin nucleating complex)
- PARP9 (poly(ADP-ribose) polymerase family member 9)
- MLH3 (mutL homolog 3)
- LIPE (lipase E, hormone sensitive type)
- PPP3CC (protein phosphatase 3 catalytic subunit gamma)
- STBD1 (starch binding domain 1)
- F8A1 (coagulation factor VIII associated 1)
- B4GALT3 (beta-1,4-galactosyltransferase 3)
- CA8 (carbonic anhydrase 8 (inactive))

Set: Mildronate
Link: https://pubchem.ncbi.nlm.nih.gov/compound/123868
